Organism: Homo sapiens
Source: Harmonizome dataset LINCS L1000 CMAP Signatures of Differentially Expressed Genes for Small Molecules
Set type: small molecule perturbation
Association: gene-small molecule associations by differential expression of gene following small molecule perturbation
Measurement: gene expression by L1000 assay

Increased expression (110):
- 1060P11.3
- ADGRG1 (adhesion G protein-coupled receptor G1)
- ANXA3 (annexin A3)
- ARHGEF2 (Rho/Rac guanine nucleotide exchange factor 2)
- ASNS (asparagine synthetase (glutamine-hydrolyzing))
- BBLN (bublin coiled coil protein)
- BMP6 (bone morphogenetic protein 6)
- CARS1 (cysteinyl-tRNA synthetase 1)
- CBS (cystathionine beta-synthase)
- CCNG2 (cyclin G2)
- CD36 (CD36 molecule (CD36 blood group))
- CFDP1 (chromatin remodeling protein CFDP1)
- CGRRF1 (cell growth regulator with ring finger domain 1)
- CHAC1 (ChaC glutathione specific gamma-glutamylcyclotransferase 1)
- CLIC4 (CLIC family member 4)
- CMAHP (cytidine monophospho-N-acetylneuraminic acid hydroxylase, pseudogene)
- COL14A1 (collagen type XIV alpha 1 chain)
- COL9A3 (collagen type IX alpha 3 chain)
- COMP (cartilage oligomeric matrix protein)
- CRISPLD2 (cysteine rich secretory protein LCCL domain containing 2)
- CTH (cystathionine gamma-lyase)
- CYP1B1 (cytochrome P450 family 1 subfamily B member 1)
- DARS1 (aspartyl-tRNA synthetase 1)
- DDIT3 (DNA damage inducible transcript 3)
- DDIT4 (DNA damage inducible transcript 4)
- DDX42 (DEAD-box helicase 42)
- DMTF1 (cyclin D binding myb like transcription factor 1)
- DNAJC10 (DnaJ heat shock protein family (Hsp40) member C10)
- ENPP1 (ectonucleotide pyrophosphatase/phosphodiesterase 1)
- FOXO3 (forkhead box O3)
- G0S2 (G0/G1 switch 2)
- GADD45A (growth arrest and DNA damage inducible alpha)
- GARS1 (glycyl-tRNA synthetase 1)
- GAS7 (growth arrest specific 7)
- GCC2 (GRIP and coiled-coil domain containing 2)
- GRN (granulin precursor)
- H1-0 (H1.0 linker histone)
- H1-2 (H1.2 linker histone, cluster member)
- H2AC6 (H2A clustered histone 6)
- H2BC12 (H2B clustered histone 12)
- H2BC12L (H2B clustered histone 12 like)
- H2BC21 (H2B clustered histone 21)
- H2BC4 (H2B clustered histone 4)
- H2BC5 (H2B clustered histone 5)
- H2BC6 (H2B clustered histone 6)
- H2BC7 (H2B clustered histone 7)
- H2BC8 (H2B clustered histone 8)
- H2BC9 (H2B clustered histone 9)
- HMOX1 (heme oxygenase 1)
- HSPA13 (heat shock protein family A (Hsp70) member 13)
- ID2 (inhibitor of DNA binding 2)
- IER3 (immediate early response 3)
- IFRD1 (interferon related developmental regulator 1)
- IL1R2 (interleukin 1 receptor type 2)
- JUN (Jun proto-oncogene, AP-1 transcription factor subunit)
- KCNE4 (potassium voltage-gated channel subfamily E regulatory subunit 4)
- KDM3A (lysine demethylase 3A)
- KLF2 (KLF transcription factor 2)
- KLF4 (KLF transcription factor 4)
- KLF6 (KLF transcription factor 6)
- KLF9 (KLF transcription factor 9)
- KRCC1 (lysine rich coiled-coil 1)
- LCN2 (lipocalin 2)
- LGALS8 (galectin 8)
- LTF (lactotransferrin)
- MBNL2 (muscleblind like splicing regulator 2)
- MFAP5 (microfibril associated protein 5)
- MGP (matrix Gla protein)
- MINDY1 (MINDY lysine 48 deubiquitinase 1)
- MYC (MYC proto-oncogene, bHLH transcription factor)
- NCK1 (NCK adaptor protein 1)
- NFIL3 (nuclear factor, interleukin 3 regulated)
- NUPR1 (nuclear protein 1, transcriptional regulator)
- PCK2 (phosphoenolpyruvate carboxykinase 2, mitochondrial)
- PLPP2 (phospholipid phosphatase 2)
- PMAIP1 (phorbol-12-myristate-13-acetate-induced protein 1)
- PNKP (polynucleotide kinase 3'-phosphatase)
- PROM1 (prominin 1)
- PSAT1 (phosphoserine aminotransferase 1)
- PSPH (phosphoserine phosphatase)
- RAP1GAP (RAP1 GTPase activating protein)
- S100A6 (S100 calcium binding protein A6)
- SARS1 (seryl-tRNA synthetase 1)
- SAT1 (spermidine/spermine N1-acetyltransferase 1)
- SCYL3 (SCY1 like pseudokinase 3)
- SELL (selectin L)
- SERPINA3 (serpin family A member 3)
- SH3YL1 (SH3 and SYLF domain containing 1)
- SLC1A4 (solute carrier family 1 member 4)
- SLC35F2 (solute carrier family 35 member F2)
- SLC3A2 (solute carrier family 3 member 2)
- SLC7A1 (solute carrier family 7 member 1)
- SNAPC1 (small nuclear RNA activating complex polypeptide 1)
- SNHG32 (small nucleolar RNA host gene 32)
- SOX4 (SRY-box transcription factor 4)
- SOX9 (SRY-box transcription factor 9)
- SRSF7 (serine and arginine rich splicing factor 7)
- TARS1 (threonyl-tRNA synthetase 1)
- TGIF1 (TGFB induced factor homeobox 1)
- TNFAIP6 (TNF alpha induced protein 6)
- TRIB3 (tribbles pseudokinase 3)
- TSC22D1 (TSC22 domain family member 1)
- TSC22D3 (TSC22 domain family member 3)
- TSPAN8 (tetraspanin 8)
- TXNIP (thioredoxin interacting protein)
- TXNL4B (thioredoxin like 4B)
- UCP2 (uncoupling protein 2)
- YARS1 (tyrosyl-tRNA synthetase 1)
- ZBTB35 (zinc finger and BTB domain containing 35)
- ZNF451 (zinc finger protein 451)

Decreased expression (67):
ACP3, ADIRF, AHNAK2, AR, ATF5, ATP5MJ, B3GNT1, BCHE, BUB1B, CAST, CAV1, CCNE2, CD52, CDC25A, CDC42, COL3A1, COL4A6, CRYBG1, CXCL10, CXCL9, DNAJA1, DPYD, EFNB2, EIF1AX, FAM3C,
FGFR3, FHOD3, GATM, GINS1, GJA1, GNG11, HHEX, HIC2, HLA-DQB1, HOXD1, HPGD, HSPA1A, HSPA8, IGHM, IGKV1-5, IGKV4-1, IGL, IGLJ3, IGLL3P, INSIG1, IPO7, JCHAIN, KLK3, LPAR6, MAFB,
MEF2C, MEIS2, MME, NT5DC2, OLFM4, POLR2L, PPP3CA, PTPRC, SLBP, SLC6A8, SRGN, TARDBP, TCL1A, TFPI2, TGFB1, TGM2, YWHAB

Gene list: BRD-K21672174_Ro 28-1675 ?_MCF7_6.0_h_160.0_um
